Experiment: TSHZ3 SIRNA T47D HUMAN GSE79586 RNASEQ DOWN
Species: Homo sapiens
Database: ChEA3 benchmark signatures
Content: genes that go down after a single transcription factor is knocked out, knocked down or overexpressed (GEO study)

Genes (142):
- AARS1 (alanyl-tRNA synthetase 1)
- ABCA2 (ATP binding cassette subfamily A member 2)
- ACACA (acetyl-CoA carboxylase alpha)
- ACAT1 (acetyl-CoA acetyltransferase 1)
- ACTG1 (actin gamma 1)
- ADAR (adenosine deaminase RNA specific)
- AGRN (agrin)
- AKT1 (AKT serine/threonine kinase 1)
- ANXA5 (annexin A5)
- APLP2 (amyloid beta precursor like protein 2)
- ASPM (assembly factor for spindle microtubules)
- ATAD2 (ATPase family AAA domain containing 2)
- BCL9L (BCL9 like)
- CA12 (carbonic anhydrase 12)
- CACNG4 (calcium voltage-gated channel auxiliary subunit gamma 4)
- CANT1 (calcium activated nucleotidase 1)
- CD24 (CD24 molecule)
- CFL1 (cofilin 1)
- CIRBP (cold inducible RNA binding protein)
- CLDN1 (claudin 1)
- CLSTN1 (calsyntenin 1)
- CLU (clusterin)
- CNN2 (calponin 2)
- COL12A1 (collagen type XII alpha 1 chain)
- CRTAP (cartilage associated protein)
- CTDSP2 (CTD small phosphatase 2)
- DAG1 (dystroglycan 1)
- DHCR24 (24-dehydrocholesterol reductase)
- DNAJC5 (DnaJ heat shock protein family (Hsp40) member C5)
- DVL3 (dishevelled segment polarity protein 3)
- EEF2 (eukaryotic translation elongation factor 2)
- EEIG1 (estrogen-induced osteoclastogenesis regulator 1)
- EFHD1 (EF-hand domain family member D1)
- EI24 (EI24 autophagy associated transmembrane protein)
- EIF2S3 (eukaryotic translation initiation factor 2 subunit gamma)
- EMC1 (ER membrane protein complex subunit 1)
- ENO1 (enolase 1)
- ESPL1 (extra spindle pole bodies like 1, separase)
- EWSR1 (EWS RNA binding protein 1)
- FEN1 (flap structure-specific endonuclease 1)
- FLII (FLII actin remodeling protein)
- FOXK2 (forkhead box K2)
- FUS (FUS DNA/RNA binding protein)
- GLUL (glutamate-ammonia ligase)
- HDGF (heparin binding growth factor)
- HGSNAT (heparan-alpha-glucosaminide N-acetyltransferase)
- HMGN2 (high mobility group nucleosomal binding domain 2)
- HNRNPA1 (heterogeneous nuclear ribonucleoprotein A1)
- HNRNPDL (heterogeneous nuclear ribonucleoprotein D like)
- HNRNPUL1 (heterogeneous nuclear ribonucleoprotein U like 1)
- HSPA1A (heat shock protein family A (Hsp70) member 1A)
- HSPA8 (heat shock protein family A (Hsp70) member 8)
- IGFBP5 (insulin like growth factor binding protein 5)
- IPO9 (importin 9)
- IQANK1 (IQ motif and ankyrin repeat containing 1)
- ITGB4 (integrin subunit beta 4)
- ITPR3 (inositol 1,4,5-trisphosphate receptor type 3)
- KCNK2 (potassium two pore domain channel subfamily K member 2)
- LAMC1 (laminin subunit gamma 1)
- LDB2 (LIM domain binding 2)
- LMNB2 (lamin B2)
- LMO4 (LIM domain only 4)
- LSS (lanosterol synthase)
- LYPLA1 (lysophospholipase 1)
- MAGED1 (MAGE family member D1)
- MAL2 (mal, T cell differentiation protein 2)
- MCM3 (minichromosome maintenance complex component 3)
- MCM4 (minichromosome maintenance complex component 4)
- MCM7 (minichromosome maintenance complex component 7)
- MED14 (mediator complex subunit 14)
- MKI67 (marker of proliferation Ki-67)
- MLEC (malectin)
- MT-CO1 (mitochondrially encoded cytochrome c oxidase I)
- MYBL2 (MYB proto-oncogene like 2)
- MYH10 (myosin heavy chain 10)
- NAP1L1 (nucleosome assembly protein 1 like 1)
- NDST1 (N-deacetylase and N-sulfotransferase 1)
- NECTIN1 (nectin cell adhesion molecule 1)
- NFIC (nuclear factor I C)
- NHSL3 (NHS like 3)
- NNT (nicotinamide nucleotide transhydrogenase)
- NUCKS1 (nuclear casein kinase and cyclin dependent kinase substrate 1)
- NUP62 (nucleoporin 62)
- NUPR1 (nuclear protein 1, transcriptional regulator)
- OAS3 (2'-5'-oligoadenylate synthetase 3)
- PCBP2 (poly(rC) binding protein 2)
- PCNA (proliferating cell nuclear antigen)
- PEG10 (paternally expressed 10)
- PHGDH (phosphoglycerate dehydrogenase)
- PIEZO1 (piezo type mechanosensitive ion channel component 1 (Er blood group))
- PIP4K2B (phosphatidylinositol-5-phosphate 4-kinase type 2 beta)
- PLEC (plectin)
- PLXNB2 (plexin B2)
- POGLUT3 (protein O-glucosyltransferase 3)
- POLE (DNA polymerase epsilon, catalytic subunit)
- POM121C (POM121 transmembrane nucleoporin C)
- PRKDC (protein kinase, DNA-activated, catalytic subunit)
- PTGFRN (prostaglandin F2 receptor inhibitor)
- PTMA (prothymosin alpha)
- PTPRF (protein tyrosine phosphatase receptor type F)
- QSER1 (glutamine and serine rich 1)
- RAB1B (RAB1B, member RAS oncogene family)
- RBM15B (RNA binding motif protein 15B)
- RCN2 (reticulocalbin 2)
- RPL15 (ribosomal protein L15)
- RPL27 (ribosomal protein L27)
- RPL41 (ribosomal protein L41)
- RPS2 (ribosomal protein S2)
- RPS7 (ribosomal protein S7)
- RRM2 (ribonucleotide reductase regulatory subunit M2)
- S100A6 (S100 calcium binding protein A6)
- SELENON (selenoprotein N)
- SLC22A5 (solute carrier family 22 member 5)
- SMARCD1 (SWI/SNF related BAF chromatin remodeling complex subunit D1)
- SMC1A (structural maintenance of chromosomes 1A)
- SMCR8 (SMCR8-C9orf72 complex subunit)
- SNRNP200 (small nuclear ribonucleoprotein U5 subunit 200)
- SORL1 (sortilin related receptor 1)
- SRPRA (SRP receptor subunit alpha)
- SRSF2 (serine and arginine rich splicing factor 2)
- STUB1 (STIP1 homology and U-box containing protein 1)
- SUN2 (Sad1 and UNC84 domain containing 2)
- SYNE2 (spectrin repeat containing nuclear envelope protein 2)
- TBC1D9B (TBC1 domain family member 9B)
- TENM3 (teneurin transmembrane protein 3)
- TFDP1 (transcription factor Dp-1)
- TGOLN2 (trans-golgi network protein 2)
- THBS1 (thrombospondin 1)
- TIMELESS (timeless circadian regulator)
- TK1 (thymidine kinase 1)
- TOP2A (DNA topoisomerase II alpha)
- TRAF7 (TNF receptor associated factor 7)
- TRIM25 (tripartite motif containing 25)
- TRIP13 (thyroid hormone receptor interactor 13)
- TUBA1A (tubulin alpha 1a)
- TUBA1B (tubulin alpha 1b)
- UBE2D3 (ubiquitin conjugating enzyme E2 D3)
- UHRF1 (ubiquitin like with PHD and ring finger domains 1)
- USP22 (ubiquitin specific peptidase 22)
- WBP1L (WW domain binding protein 1 like)
- WNK1 (WNK lysine deficient protein kinase 1)
- ZDHHC7 (zDHHC palmitoyltransferase 7)
